Set: Dhcr7 KO mouse GSE39811 sample 3083
Species: Mus musculus
Database: Enrichr library Gene Perturbations from GEO
Study: GSE39811
Set type: genes differentially expressed after knockdown, knockout, mutation or overexpression of the named gene
Resource: http://www.ncbi.nlm.nih.gov/geo/

Up-regulated or higher (157):
Actb, Akap12, Akt1, Alg8, Ap2m1, Apex1, Arhgdib, Arl6ip1, Asns, Atp5mc3, Atp5po, Banf1, Brd3, Btf3, C12ORF57, C14ORF2, C16ORF58, Carhsp1, Cat, Cav1, Cbx3, Cd81, Cenpa, Clpx, Col1a1,
Col3a1, Commd7, Coq7, Cox6b1, Cox7b, Cpne2, Crocc, Dbh, Dbi, Dcn, Ddx17, Dmwd, Eef1e1, Erh, Fads1, Fdps, Fem1c, Fkbp3, Fth1, FTL, Gadd45gip1, Glo1, Gpi1, Grb10, Gstp1,
Hba-x, HBG2, Hspd1, Id2, Ifitm2, Igf2, Impdh2, Itm2a, Khsrp, Kpna2, Laptm4a, Lsm8, Lum, Mdk, Mgp, Mif, Morf4l2, Mrpl18, Mtch2, Myl6, Myl7, Nasp, Ndufa1, Ndufa2, Nedd8,
Nfib, Nr2f2, Oaz1, Or52w1, Pcdhgb1, Pdcl3, Pdia3, Plk2, Pnrc2, Poldip3, Polr2d, Ppia, Ppid, Ppp1cb, Ppp2ca, Ppp2r1a, Prdx4, Prdx6, Psma1, Psma2, Psma4, Psma5, Psmb1, Psmb3, Rabggtb,
Rack1, Rheb, Rnps1, Rpl10a, Rpl12, Rpl13, Rpl22, Rpl23, Rpl24, Rpl37, Rpl37a, Rpl39, Rpl4, Rpl5, Rpl6, Rps11, Rps16, Rps17, Rps18, Rps21, Rps24, Rps27a, Rps27l, Rps29, Rps3,
RPS4Y1, Rps9, Rsl1d1, Scn11a, Sdha, Sdhb, Serf2, Skp1, Slc25a3, Slc25a5, Slc38a5, Smarca2, Snrpb2, Snu13, Snx1, Sparc, Spcs2, Sumo1, Tacc3, Thbs4, Timm17a, Tmem50a, Tspan6, Ube2c, Ube2r2,
Uqcrb, Uqcrc2, Vdac2, Vps29, Ypel3, Ywhae, Zc3h11a

Down-regulated or lower (443):
Abce1, Acadm, Acta2, Actc1, Actg2, Actn4, Actr1a, Actr3, Adpgk, Ak2, Akr1b1, Anapc1, Anapc5, Anln, Ap1b1, Ap2s1, Ap3s1, Ap4s1, Arcn1, Arhgap29, Arl1, Arl2bp, Armcx2, Arpc1a, Arpc3,
Atp1a1, Atp1b3, Atp5f1a, Atp5f1b, Atp5f1d, Atp5pb, Atp5pf, Atp6v1g1, Bag1, Bcas2, Bckdk, Bclaf1, Bex3, Bin1, Bloc1s1, Bnip2, Brd7, C14ORF166, C19ORF60, C20ORF24, C5ORF15, Cad, Calr, Calu, Capns1,
Capzb, Carm1, Casp2, Ccna2, Ccnb2, Ccni, Cct3, Cct4, Cct5, Cct6a, Cdc16, Cdc20, Cdc42se1, Cdca7l, Cdk2ap1, Cdk4, Cebpd, Cfl1, Cggbp1, Chchd2, Chchd3, Chfr, Chmp2b, Chmp4b, Ckap4,
Ckb, Cks2, Cldn7, Clic1, Clns1a, Clptm1, Cltc, Cnih4, Cnn3, Col6a2, Commd3, Copa, Copb2, Cops7a, Cox4i1, Cox6a1, Cox7a2, Cox7a2l, Creg1, Cse1l, Csrp1, Csta1, Ctdsp2, Ctnnb1, Ctnnbl1,
Ctps1, Cul3, Dad1, Dars1, Ddb1, Ddost, Ddx5, Ddx50, Decr1, Depdc1a, Dera, Dhx36, Dlst, Dnaja1, Dnajc10, Dnmt1, Dut, E2f6, Ednra, Eef1a1, Eef1d, Eef2, Egfl7, Ehmt1, Eif2b1,
Eif2s1, Eif2s2, Eif4a1, Eif4e2, Eif4g2, Eif5a, Elavl1, Elovl5, Eno1, Enpep, Erbin, Erp29, Exosc6, Ext1, Ezh2, Fabp5, Fam91a1, Fau, Fbn1, Fbn2, Fdx1, fh, Fhl1, Fkbp1a, Fkrp,
Fn1, Fnta, Fscn1, Fundc1, Fzd2, Galk1, Gapdh, Gatad2a, Gcsh, Gemin7, Gga2, Glrx2, Glud1, Cycs, Gna11, Gnb1, Gnb2, Gpc3, Grsf1, Guk1, Gypc, H1f10, Hars1, Hdac2, Hint1,
Hmga1, Hmgn1, Hoxa5, Hspa4, Hspa5, Idh2, Idh3b, Idh3g, Ifrd2, Igf2r, Igfbp2, Igfbp3, Igfbp4, Ilk, Ing1, Inpp5a, Itm2c, Jun, Kars1, Kdelr2, Kdg4, Khdrbs1, KIAA0101, Kif1b, Kif22,
Lamp1, Lap3, Ldb1, Lmnb1, Lox, Loxl1, Lpl, Lsm4, Lta4h, Lyar, Macroh2a1, Maged2, Mal2, Mapk3, Mat2a, Mbd3, Mbip, Mcam, Mcm2, Mcm7, Mdh1, Mdh2, Mest, Midn, Mkln1,
Moap1, Mrfap1, Mrpl12, Mrpl13, Mrpl2, Mrpl20, Mrpl28, Mrpl30, Mrpl43, Mrps12, Mrps16, Mrps35, Msh6, Mta2, Mybbp1a, Myh9, Naca, Ndufa6, Ndufa8, Ndufb10, Ndufs6, Nexn, Nme2, Nnat, Npm3,
Nrp1, Nsfl1c, Nt5c3, Nudcd2, Nudt14, Nudt5, Nup93, Nxn, Nxt1, Oaz2, Oxct1, Pa2g4, Pabpc1, Pabpn1, Pafah1b3, Pank4, Panx1, Pcbp1, Pcbp4, Pcna, Pdcd6, Pde4c, Pdgfa, Pdgfc, Pdia6,
Pfkl, Pfn1, Pgam1, Pgrmc1, Phc2, Phldb2, Pigx, Pja1, Pkp4, Pls3, Plvap, Pold1, Pold2, Polr1f, Polr2j, Pop4, Ppib, Ppic, Ppp1r14b, Ppp2r5a, Ppp4c, Ppp4r2, Ppp5c, Prdx2, Prpf8,
Psma3, Psma7, Psmb4, Psmb5, Psmc1, Psmd14, Psmd2, Psmd3, Psmd4, Psmd7, Psme1, Ptbp1, Ptprs, Pum2, Pmp22, Rab11a, Rab14, Rab1b, Rab5c, Rac1, Rai14, Ralb, Rap1a, Rbm12, Rbm28,
Rcn3, Rnaseh2a, Rnf10, Rnpep, Rpl13a, Rpl18, Rpl19, Rpl27, Rpl3, Rpl35, Rpl38, Rpl7, Rpl8, Rplp2, Rpn1, Rps10, Rps13, Rps15, Rps19, Rps26, Rps5, Rtn4, Rwdd1, Ryk, S100a10,
S100a6, S100a8, S100a9, Sac3d1, Sart3, Scara3, Scoc, Sdf2l1, Sec61g, Septin7, Serpinh1, Sf3b2, Sfpq, Sftpc, Sirt2, Slc38a2, Smad4, Snx5, Socs2, Sox11, Sparcl1, Spcs1, Spint2, Srm, Ssrp1,
Ssu72, Stag1, Stard7, Stk25, Stmn1, Stoml2, Strap, Suclg1, Tbc1d19, Tbca, Tbx2, Tcf12, Tdg, Tfdp1, Tgfbi, Thap12, Thop1, Thumpd1, Tle5, Tm2d2, Tnc, Tomm20, Tomm70a, Top1, Top2a,
Trappc4, Trappc6a, Trim28, Trim32, Trim59, Trip6, Trpc4ap, Tspan3, Tubb4a, Tubb6, Tufm, Txn1, Txnl1, Tyms, Ube2d3, Ube2e3, Ube2i, Ube3a, Ufc1, Ugp2, Uhrf1, Usp1, Usp10, Vapa, Vars2,
Vbp1, Vdac3, Vim, Vps35, Vrk1, Wdr1, Wdr5, Xpnpep1, Xpo7, Yif1b, Ythdf1, Ywhab, Ywhag, Ywhah, Ywhaq, Zfp219, Zfp503, ZNF275
